# CPC012 A549 6H-BRD-K19624190-10.0

Organism: Homo sapiens
Source: Enrichr library LINCS L1000 Chem Pert
Set type: genes differentially expressed after treatment with a drug or compound
Resource: https://clue.io/

Up-regulated or higher (46):
ABI2, ADH5, ALG12, BFSP1, C5, CCL25, CLCNKB, COCH, COQ8A, CPD, DDX19A, DKFZP434A062, DOCK6, EDA, ENTREP3, EXT1, FRZB, GINS3, GRIK1, IGF1R, IL22RA1, INF2, ITGA2, L1CAM, MARS1,
NOS2, NOTCH2, NPRL3, NR4A2, PATJ, PHKB, PLCE1, PLXNB2, PPFIBP2, PPIA, PTGES, PTMA, SERPINB13, SOS2, TCF12, TRIM13, WASHC3, XK, ZKSCAN5, ZNF821, ZNF83

Down-regulated or lower (25):
ABHD2, ALOX5AP, AOAH, APOOL, ATP6V0E2, BABAM2, C6orf62, CAPNS1, CAPRIN1, CCL5, CHI3L1, DENR, DEPDC5, DKC1, DNPH1, ERC2-IT1, GATA3, GBX2, GTF2E2, HADHB, HSPA1A, LINC00472, LRRC15, MYDGF, XBP1
